Organism: Homo sapiens
Source: Enrichr library LINCS L1000 Chem Pert Consensus Sigs
Set type: genes differentially expressed after treatment with a drug or compound
Resource: https://maayanlab.cloud/sigcom-lincs/#/Download

Up-regulated or higher (241):
TOX3, FAM13A, CHEK2, CHMP6, SUV39H1, CHMP4A, MRPL12, DNAL4, PLEKHM1, ADAMDEC1, SIRT3, PLS1, DNAJA1, EXOSC4, LY6E, JPT1, LARS2, KIAA0930, ITGA6, CKB, HLA-DMB, MET, PDIA4, CCNB2, PDE8B,
RANBP1, PLA2G4A, GGA1, HBZ, TWF1, CLEC10A, BIK, GANAB, OGFOD3, PPOX, SPARCL1, CAMK2N1, COL4A5, FGFR2, PITX2, PDCD6, WNT5A, LGALS2, CHI3L1, NT5E, CD9, CHN1, COL4A6, ANKMY2, STEAP1,
BCHE, PLOD2, CALD1, MAFB, NKX3-1, SUPV3L1, NETO2, ABHD3, ZNF395, NHERF1, ATP6V0E2, SNX11, CXCL10, TMEM158, VAMP7, ST3GAL5, FASN, C2CD5, ABCC3, SLC6A8, DNAJA3, BEX3, LOXL2, ACTN1, SLC26A3,
CBX1, CLEC7A, GALNT7, LRBA, HK2, GPATCH8, APOB, SHC1, JUP, LAP3, LRIF1, MEIS2, HLF, NARF, DPYD, CCDC86, LUM, KRT15, TBC1D8, TGFB1, PAN2, SCO2, KRT81, EHBP1, CEACAM7,
TCEAL9, GBP2, AP1AR, GPX1, ITGB1BP1, RAMP1, TRAPPC3, COL3A1, CALR, MPZL2, WLS, NUSAP1, KRT13, TOM1L1, A2M, PPP1R3C, PCLO, CNN3, TSPAN12, LIMCH1, ARG2, HDHD5, PTPRM, KRT18, ALDH5A1,
MEST, HOXB7, STAP2, BANF1, PLA2G7, NR1H3, SLC24A3, CACNA1D, CD40, SRC, GUCY1A1, KRT24, PFKP, GJA1, PGAM1, SOX9, NRN1, CXCL9, FZD2, TRIM14, COL1A2, PCP4, LTBP3, GPI, IKBKE,
WASHC4, NRGN, SLC35F2, MTERF3, FOXF1, GCLC, DUOX2, IGF2BP3, DCXR, GCHFR, COL5A2, MRPS28, ACTG2, DEAF1, SH3GLB2, SMAD1, FGL2, CBR4, TBX3, EIF5A, CA2, HHEX, FCGBP, MEN1, PEA15,
PEX11A, TBL1XR1, CDS1, BSG, SKP2, CUL1, GBP1, F2RL1, TARDBP, GSAP, CAAP1, UBE3C, APLP2, PTMS, HIC2, TMEM106C, ARNT2, UTP18, ITGB1, CXCL13, CPE, SIRT7, PSMD10, BAD, GATA2,
CEBPA, PPP3CA, TRIM68, MAN1A2, CSRP2, ST13, HSPA4, USP33, P4HA1, PLXNB2, MXI1, FOXF2, POLR2E, KRT5, LRRC1, SNAP25, ALOX5, MSX1, FKBP4, GAL, IGFBP2, GCAT, TPI1, HEY1, IDO1,
GOLM1, DGKZ, MMP12, PFN2, COBLL1, PBLD, P4HB, TESK1, GOLGA8A, CAV1, PFKL, RIPK4, CXCL11, EDRF1, SLC37A4, CENPX

Down-regulated or lower (248):
ABCA8, ACAT1, ACSL1, ADAMTS1, ADAMTS5, ADCY9, ADGRL2, AGTPBP1, AKR1C1, AKR1C2, AKR1C3, AKR7A3, ALOX5AP, ANK2, AOC1, AOX1, APOD, ARG1, ARMCX1, ARMCX2, ARPP19, ASS1, ATP2B1, AZGP1, BCAT1,
BCL2A1, BCL3, BMP2, BTBD3, BTG2, CA12, CALB1, CALML5, CCN2, CCNG1, CDC42EP3, CDH19, CDH2, CDKN1A, CDKN1B, CDKN2A, CELF2, CEMIP, CHL1, CLEC2B, CLEC3B, CLIC5, COG7, COX7A1, CRISPLD2,
CRYAB, CTH, CXCL12, CXCL14, CXCL5, CXCL8, CYCS, CYTIP, DACT1, DCN, DCUN1D4, DDX3Y, DEFB1, DEPTOR, DHCR24, DHCR7, DLC1, DNAJB6, DNAJB9, DNAJC10, DOK5, DPYSL2, DST, EAF2, EDEM1,
EIF1, ELF3, ELL2, EMP2, EMX2, ESR1, FAM107A, FAR2, FBLN5, FBXW7, FCN3, FEZ1, FKBP11, FKBP9, FLG, FLRT3, FMO2, FOSB, FOSL2, GAB2, GADD45B, GAS6, GATA6, GNA13, GOLT1B,
GPM6B, GPX7, HAL, HCLS1, HEATR1, HIP1, HIPK3, HOMER1, HSPA12A, HSPA1A, HSPA2, IDE, IDI1, IER5, IGF1R, IGFBP4, IKZF1, IL6, IL6ST, INAVA, INHBA, INSR, IRF4, JUND, KAZN,
KCNJ15, KDM5D, KLF6, KLHL24, KLK6, KLK7, KLK8, KRT1, KRT19, KRT2, KRT23, LAMP5, LAPTM4B, LCE2B, LCN2, LEPR, LIF, LMCD1, LTBP2, MACF1, MAGED1, MAMLD1, MAP1LC3B, MAP7, MAPK13,
MCOLN1, MDM2, MEF2C, MFAP5, MGLL, MOXD1, MSLN, MT1M, MUC16, MYB, MYO5A, NAMPT, NDNF, NPR3, NQO1, NSG1, NUDT21, OLFML2A, OLFML3, OLR1, OPN3, OSBPL9, P2RY2, PCNA, PEG10,
PELI2, PHACTR1, PIEZO2, PLAT, PLIN2, PLLP, PLP1, PNMA2, PPIF, PTBP3, PTEN, PTGIS, PTX3, RAB11FIP1, RAB8B, RASSF2, RBMS1, RBP4, RCAN1, RECK, RELB, RNASE1, RPS27L, RRBP1, S100A12,
S100A8, S100A9, S100P, SCGB1A1, SCNN1A, SEL1L3, SEMA4D, SERPINA5, SERPINB2, SERPINE2, SLC19A2, SLC39A8, SLPI, SNRPB2, SPON1, SPRY2, SPRY4, SRPX, SRPX2, ST6GALNAC2, TACSTD2, TCN1, TENM4, TGFBR3, THBS1,
THBS2, TIMM9, TKTL1, TLR4, TNFAIP3, TNFRSF10B, TNFRSF11B, TSPAN7, TXN, TXNDC9, UBE2B, UGCG, UQCRH, VAT1, VLDLR, XYLT1, ZEB2, ZFP36, ZMAT3, ZNF222, ZNF423, ZNF586, ZSCAN18

Gene set: Indapamide
